XYLT2
Homo sapiens, CM4AI KOLF21J CRISPRi Gene Perturbation Atlas, Harmonizome

Up-regulated genes (203):
ABLIM3, ACE2, ACKR1, ADRA2C, ALDH1A3, AMDHD2, ANGPTL3, ANKRD26, ANKRD33, ANXA10, ANXA7, ARHGDIB, ARSF, ASIC3, AWAT1, BCL2A1, BCL9L, BLVRB, BRINP3, BTBD9, C10orf71, C11orf91, C17orf107, C2orf78, C5AR2,
C5orf63, C6orf118, C9orf43, CACNG1, CACNG2, CALCOCO1, CALHM1, CAPN14, CASP5, CCDC107, CCDC182, CCN1, CD248, CD79A, CELF3, CEP76, CER1, CERKL, CFAP184, CFAP206, CFAP276, CLCN1, CLDN23, CLN6, CMPK2,
CNP, COX4I2, COXFA4L2, CPLANE2, CPLX1, CRYGB, CSPG5, CT55, CTF1, CTNS, CYP3A4, DAND5, DAPK2, DEFB109B, DHRS11, DIPK2B, DMP1, DND1, DRC1, DUSP8, EDN1, EDN3, EGLN3, EHF, ELOA2,
ERICH1, ETFRF1, F5, FAIM2, FAM181B, FAM240C, FCER1A, FMR1, FNDC1, FOXL2NB, FRMD7, FRMPD1, GALR3, GDPD4, GFI1B, GJA5, GNAQ, GNRHR, GOLGA8T, GP5, GPHB5, GPR150, GPR179, GPR37L1, GRID2IP,
H1-6, H3-5, H4C12, HBA1, HBA2, HELT, HES7, HHLA2, HIC1, HKDC1, HSF4, HSF5, HSPB7, IL12RB1, IL40, ITGB3, ITIH6, ITPRID1, KCNA6, KCNJ10, KDM5C, KLHL6, KLLN, KLRF2, LCN12,
LIMA1, LRFN2, LRRC55, LRRC73, LRRTM3, MAK, MEIKIN, MRFAP1L2, MRPS21, MS4A13, MSLN, MT1A, MT4, MYO7A, NFAM1, NIPAL4, NLRP6, NOX1, NPR3, OCM, OPRM1, OR9H1, PAPSS2, PCDHGA7, PCDHGA8,
PF4V1, PLA1A, PMP2, PNMA5, PRR29, PTCHD3, PVALEF, RAPGEFL1, RASSF7, RDH16, RGSL1, RHOB, RNF112, RNF113B, ROPN1L, SEPTIN6, SFTA2, SGCA, SIAH3, SLC25A41, SMARCC2, SPATA22, SPATS1, SPINK6, SPMIP11,
SPRR1B, SRGAP1, SULT1A2, TEKT5, TERB1, TM4SF19, TMEM102, TMEM176A, TMEM176B, TMEM71, TMEM86B, TMPRSS6, TNFRSF13B, TNFRSF19, TNR, TRIM5, TTC28, TTC7B, TTLL9, TUBA4B, TYROBP, UCN, UCN3, USP26, VAV1,
XKR3, ZC2HC1B, ZSCAN4
